Gene set: SCN8A
Species: Homo sapiens
Database: Harmonizome dataset LINCS L1000 CMAP CRISPR Knockout Consensus Signatures
Description: sodium channel, voltage gated, type VIII alpha subunit. This gene encodes a member of the sodium channel alpha subunit gene family. The encoded protein forms the ion pore region of the voltage-gated sodium channel. This protein is essential for the rapid membrane depolarization that occurs during the formation of the action potential in excitable neurons. Mutations in this gene are associated with mental retardation, pancerebellar atrophy and ataxia. Alternate splicing results in multiple transcript variants.[provided by RefSeq, May 2010] (NCBI Entrez Gene Database, 6334)
Link: https://ncbi.nlm.nih.gov/gene/6334
Set type: gene perturbation
Association: gene-gene associations by differential expression of gene A following perturbation of gene B
Measurement: gene expression by L1000 assay

Increased expression (247):
NTS, IKZF1, LYZ, S100P, PTGS2, CXCL9, MYB, GPX2, XIC, SORD, GZMB, CSF2RB, CXCL13, PRF1, CD320, SMC1A, IL2RG, CHP1, MNAT1, TMEM158, LEF1, CHST2, TXNDC9, CCP110, CST7,
FCER1G, CPA3, ADI1, CEACAM6, CD3D, TSPAN13, RHOB, NEBL, UAP1, CELF2, LTF, C1QB, FASN, LGR5, PIP5K1B, CD38, TPSAB1, CEACAM5, IL7R, FPR1, MAD2L1, PRDX2, MAGEA3, ITK, GCA,
PIR, PCOLCE2, FCGR3B, CD2, GLUL, CACNA2D2, DLGAP5, MT1X, SELENBP1, CD9, TCN1, RELB, SLC27A2, ID1, SPRY2, FYB1, STK26, DCXR, HLA-DPA1, COCH, APIP, GCLC, CST3, GZMA, SUB1,
XCL1, FCGR2A, GRSF1, PTP4A2, FCER1A, CCL19, NAT1, CLC, IL2RB, RB1, COMP, NME4, FAR2, CD8A, SMYD2, LTBP1, SERPINA1, S100A12, DUT, ATP2A3, SLC26A2, JCHAIN, ROBO1, CD163, CXCL11,
SLC5A6, POLE2, TYROBP, MAGEA12, DHCR24, MNDA, SLC25A15, GZMK, STK38L, CALR, SRD5A1, PF4, OTULINL, PPBP, P2RY13, C1QA, LGALS13, TGIF1, NELL2, KLRB1, TMEM14A, DCK, QDPR, MICAL2, GOLIM4,
SERPINE2, RAPSN, PIP, PTPRN2, FCGBP, SKP2, SSX2IP, RIMS3, GPD1L, GSTA4, DLEU1, SULF1, LRP4, TGFBI, AGR2, MS4A6A, SPOCK1, CD177, BMI1, LINC00339, HDC, LANCL1, MCTP2, IRF2, GOLPH3L,
SERPINF1, AKR1C3, NEFH, KLRK1, NKG7, CD3E, HSD17B6, IGSF6, TRPS1, GALNT1, SDHAF3, OIP5, LCK, NID2, BRIX1, VEGFA, GNG10, CLEC7A, FUT8, ENO2, WWOX, RTN1, CD46, ZAP70, FRAT2,
CCR1, TMEM164, ALDH3A1, ARPP19, NSMCE4A, MAOA, GNAQ, XAF1, SERPINI1, GATA2, MRPS30, LCP2, HS3ST3A1, MPP1, ACACA, ANP32E, TRIP13, FXYD3, CXCL14, SECISBP2L, PRKAR2B, RBL2, VRK1, PDE4D, PLS3,
ANP32A, SLC16A1, CEMIP, MCM6, DPYD, PRR5, SPINT2, SIPA1L1, CEP170, HCLS1, CDC20, TCF12, HS2ST1, IL18RAP, AMD1, ITM2A, IDO1, TSPO, RAD51AP1, HLA-DRA, DHDDS, PPP3CA, CD247, GALNT10, ANOS1,
ODAM, SCD, GPRC5A, PLBD1, CD96, GPATCH8, G3BP1, TNFAIP6, BCL11B, KIT, CDK19, SF3A2, CCR2, SLC38A6, LSM5, NPM3, SNRNP40, MYL1, LXN, RPA3, IRF4, DPM3

Decreased expression (250):
RPS4Y1, TACSTD2, DEFB1, SCGB1D2, SCGB2A1, MEF2C, VNN1, SPINK1, GNAS, KLF6, PDZK1IP1, HSPA1A, WASHC4, CLDN10, RFTN1, ASRGL1, CRABP2, NPTX2, MUC16, EIF1AY, IER5, PEG3, ATF3, L1CAM, SPINK2,
KLK10, HOPX, KDM5D, SGK1, NFKBIE, PELI1, SST, INAVA, MEIS1, FILIP1L, KLK5, THBS2, PEG10, ENPEP, SERPINB2, EEF1A2, SCGB2A2, MGLL, ANGPT2, CA2, CTSA, STK10, GRB14, GULP1, PEA15,
ZFPM2, CDKN1A, TNNT1, TFPI2, SPON1, OGN, KRT23, KLK7, CYB5R2, S100A7, MDK, RASGRP3, AMOTL2, SMAD3, KRT19, CHAC1, AHNAK, GATM, REEP1, PTN, MCL1, AREG, BAG3, KLK8, EFNA1,
LYPD1, DDX3Y, VTCN1, ARID4A, ETFB, CRP, BBOX1, OXA1L, ARMCX3, KHDRBS3, CCDC198, TFAP2C, F2RL1, JPT1, TUBB2A, ANO1, KCTD12, LMO2, FMO1, DAXX, SGCE, GOT1, G0S2, PPP1R16B, EMX2,
PAPSS2, RAB11FIP1, GADD45A, ALDH3B2, WT1, FXYD2, WLS, CHST15, RIPK4, ISG15, LAT2, S100A2, NT5E, ZMAT3, FOLR1, PPIF, MOAP1, TNFRSF10B, ZNF83, USP9Y, IFI16, IFI44, HOXD1, RAI2, KLK11,
NEU1, EEF1D, SLC34A2, C3, RGCC, ALDOB, PAEP, ARHGAP29, CARD10, PPP2R3A, PDGFD, DDX21, RAMP1, RHCG, MRPL18, HSPA6, SERPINA5, GALNT6, MPZL2, ELK3, YTHDF1, HSP90AB1, GRAMD1C, GPR137B, SNHG32,
WDR91, GSTA1, HTR2B, HSPB8, EGR3, CPE, CD40, CRYAB, U2AF1, CDH16, EPS8L1, CLDN7, TSC22D2, GPRC5B, CD99, DDX11, ALB, GOLM1, CRYBG1, IER2, FBXW7, NEFM, SERPINA3, SPON2, ESM1,
NR2F2, ECM1, EGFL6, AHR, KRT17, RBKS, SLC38A2, CD200, ITGA6, ST14, ACTG2, HMOX1, PMAIP1, NXN, TMEM51, WWC1, DNAJA1, RARRES2, LGALS3, IGF1, CTSD, NES, NPIPB3, GPX3, EIF6,
PLA1A, MVP, ATP6V1B1, KCNJ16, FABP3, NPR1, ESR1, MX1, IFITM3, TBX2, NCAM1, MITF, FLRT2, TNFRSF21, FGD6, OLFM1, ALDH8A1, PLK2, VCP, PTTG1IP, SLC3A1, TNNI2, ABCB1, IL6R, RASSF2,
UPP1, SC5D, EIF3D, CDC42, TMED9, PODXL, RBM5, PUF60, GRAMD2B, STAG3, FGG, BTG3, MYL2, DOK5, PDLIM3, RIPK2, HAND2-AS1, PPP1R15A, CDH6, TUFT1, RRAD, EDN1, SLC16A6, CDH13, RAP1GAP2
